Gene set: GSE174498,GSE174500 2 V 7 ASPARAGINASE HUMAN
Species: Homo sapiens
Database: Enrichr library RummaGEO DrugPerturbations 2025
Study: GSE174498, GSE174500
Set type: genes differentially expressed after treatment with a drug or compound
Resource: https://rummageo.com/

Up-regulated or higher (1239):
ZFP36L2, TRIM4, CALCB, CRIM1, LAP3, GAS6, RHEBL1, MYO5C, STIM1, ADD1, EMC10, CORIN, HS6ST1, WIPF1, ZNF512B, LARGE2, CERS3, ZNF562, PTGER2, TSPYL4, AFF3, PPP1R13B, NR6A1, APOBEC3C, ZNF709,
C1orf21, RAB30, KBTBD8, RNF26, CCNB1, COQ6, ID4, ZNF274, SLC25A46, DUSP6, DUSP18, RAB28, BLOC1S2, HENMT1, SLC35A1, ACY3, GUSB, SEC22A, AHI1, LKAAEAR1, COPZ2, FZD6, MOB3B, CREB3L1, LAX1,
HLA-DQB2, HEATR5A, ZMYM2, NSG2, HEATR6, EXOC6B, CBX4, APOL6, PPP1R16B, CD72, ZNF217, TRABD2A, CDK6, LRRIQ3, NEK3, TMEM74, ASTE1, GPR160, DPF3, VMO1, SLC1A2, PRCP, XYLT1, MAN2B2, GYPE,
CIITA, DZANK1, FCER2, CCNB3, LMBRD2, ESAM, REM2, CCDC117, HOXD12, DCPH1, TREML2, CENPW, LOC102724971, SRSF8, ICAM5, SLC35B1, SLC39A9, CD180, TEX14, ATF7IP2, SLC35E4, PRRT3, FANCM, APCDD1, SLC24A5,
ZP3, ASNS, PCYT1A, FECH, RUMY3, P4HTM, SLC16A10, LOC102724560, NCEH1, GRB10, STAC3, NT5DC1, PTGDR, HEATR3, CCDC3, CDKN1B, KCNK3, TUBE1, MCTP2, CHUK, SLC41A2, EEF1AKMT1, CLEC12B, PIK3AP1, CEP120,
C7orf57, EIF2AK3, ITPRID2, ARMH4, GAS2L1, MOCS2, RAB21, LAPTM5, ULK4, TUBA4A, ISM2, IRAG1, STOX1, MYO7B, NSD2, OXR1, ACSM4, SPATC1, PABIR3, MXD1, MACC1, ELMOD3, SERINC1, ALS2CL, POP5,
ID2, DDIT3, FOXL1, TRIM23, SPAG16, NEO1, TNFAIP1, XKR6, ALOX5AP, H1-0, EGFL7, SMG9, HECTD3, PDLIM1, DAZ1, SMIM3, CA2, TAFA5, LMLN, F11R, OR13A1, ZNF831, PNPLA8, MAP3K19, MTHFD1L,
TAPT1, SPI1, AMELY, ENTPD5, RTP5, MAN1C1, SLC2A3, PNMA8B, RIMKLA, CLEC18B, AASS, SEMA4F, SIRT4, NIPAL3, UACA, METTL15, NSMF, CLMN, GCH1, MTHFD2, RBP1, TRPS1, SIDT1, MAP3K9, SATB2,
MEGF6, FRMD4B, SESN1, ZNF165, ANK2, SEC14L3, SORL1, CD44, RIMBP2, PLEKHG4B, CLCN5, OGFRL1, CLEC20A, N4BP3, SCML1, KIF20B, FPGT-TNNI3K, ITGA6, AEBP1, GK5, ADGRE2, ABAT, KIFAP3, TUBB2B, KCNK6,
LGR6, TREML4, MAP3K7, ABRAXAS2, SMOC2, RAPGEF4, ACOT9, ATP8B2, SIPA1L2, NBPF26, COL9A3, GSTM1, BLVRA, ERMAP, C1QL3, CLSTN3, PRUNE2, GPD1, CTSS, CCDC187, CCDC163, ANKRD42, SYT12, DUX4, RHOH,
DEMA1, F8A2, EIF4E3, DRICH1, ASS1, LY96, GRAPL, SLC12A3, COLGALT2, NDUFA12, PKIG, ITIH3, DNTTIP1, RETREG1, SEPSECS, CDON, CPEB2, MPV17L2, USP11, CISH, ABCB4, RNF41, HERC3, ZBTB43, ZNF799,
SAXO6, MTMR6, SACM1L, ZNF83, CLCN3, SLC9A9, ABCG1, WDR25, FCHO2, MAEA, LIG4, ARL17B, CD84, SCUBE1, ARMCX6, SELENOI, TVP23C-CDRT4, ABI3, PDPR, BSPRY, MTX2, CPXM2, SSX5, DCLRE1A, HTR3A,
MARK1, KLHDC7A, ADGRG5, LPXN, UNC13B, ITM2A, TCN2, CCDC154, PKN3, POLM, LACTB, BRD3OS, FAM43B, SERTAD3, SH2D3A, INSC, CTNS, ADCY1, JADE2, ST3GAL6, CPEB4, BIK, KIF1A, PRUNE1, ATXN7L1,
MANEA, IBTK, SLC9B2, SIGLEC9, AFG1L, COQ7, LAIR1, DECR2, INA, TUBA8, SLC25A43, FMO4, HLA-DRB1, TMOD2, PERCC1, TMEM119, CACNB2, FAM229B, CD55, RUMY4, KCTD17, MED14, TLE6, GRK1, ZNF185,
PIGK, VNN2, LYZ, LONP2, ESR1, COMMD2, TLR6, DNAJC6, KCNAB2, RIMS3, BRINP3, METAP2, UBXN10, GTSE1, MKRN3, BTG1, KDM4D, CTHRC1, PTCRA, ECHDC3, UMODL1, GALNT6, STK32C, ZNF540, POPDC1,
CACNA2D3, KIAA1671, KRTAP11-1, TBL1Y, TCEAL4, OCA2, CD69, SYS1, OTX1, RGPD6, PPP2R2C, FCGR2C, PARP15, SCN4A, KCNN4, ABCB6, IFIT2, COL10A1, SMAGP, PLEC, HPDL, GOLGA7B, AURKA, ARSK, ATRN,
STRIP2, RAB3IP, HABP4, IL23A, BLCAP, TNFRSF1B, BEND4, DHX57, TADA2B, CORO1A, DIPK2A, MLH3, NR3C2, ISM1, NBPF15, PTPN6, SLC6A4, EEF1AKMT2, TFAP2C, PRXL2C, FAM163B, LILRA2, ABHD14B, FUCA1, GRAP,
TNFRSF10D, TRIM14, RIOX2, ACACB, SPTB, UBLCP1, LY86, TBXA2R, DOP1A, PLEKHA6, YARS1, NOD1, CXCR4, DHDH, FBXO8, BECN1, FPGT, GPER1, INTS2, SLC2A9, MRI1, MYRFL, SULT1A1, TPRG1L, GAK,
TMEM17, CLEC12A, PPP4R4, CHN1, A2M, CHST7, KCNMB3, EMILIN2, SYNJ1, MYEOV, NUPR2, MDH1B, COMMD8, PPM1E, NSG1, ADPRHL1, TRIM39, IFNAR1, STARD5, UROS, CCR1, ATP2A3, GTF2H2, S100A1, PHYHD1,
GNG12, TLR4, OSTM1, ZNF717, THEMIS2, BRSK1, P2RX7, CNTN4, CWF19L1, B4GALT1, HHEX, MYO18B, METTL4, PDE4DIP, BBOF1, IFITM2, MGST2, CRISPLD1, QSOX2, PHETA2, DAAM1, SMAP2, PHACTR1, CPM, DHX16,
OSR2, ANKRA2, U2AF1L4, OSBPL8, FTCDNL1, ALG10B, GTF2H2C, TMEM156, NHLRC1, GUCY2F, IQCC, CD82, MMS22L, SMIM15, KLHL28, ARFGEF2, SULF2, ICAM3, CHCHD7, CD33, GAS7, GUCY2C, CSF2RB, KBTBD3, NCF2,
LCA5, SLC5A10, MICA, IFNGR1, RUMY1, MMP14, LCT, CCDC121, CNOT8, DEDD2, SOBP, RAB31, SMIM8, FNBP1L, IFI30, SLC38A2, TMEM86A, SYK, ERRFI1, GDAP1L1, ZNF449, ADAMTS3, PKLR, MPPED1, HFE,
NBPF1, NBPF10, ITGB3, GNA15, NEXN, AFTPH, PHLDB1, ADGRF1, ZSWIM5, ASL, DOK7, SLC2A5, SLC43A2, ZNF490, IL21R, MYOT, NBPF3, ZNF518A, SPINK4, PNPO, FERMT2, PLAG1, DUSP5, STK32B, PAG1,
HELB, TMTC2, ARHGAP44, SERPIND1, VASH1, PIGG, DEPDC1, FAM185A, DLL4, HBEGF, EFNB1, SERAC1, ALDH3B1, LYRM2, HCK, NRXN3, HORMAD2, DDB2, ABHD4, PLCB2, NFKBID, ASCC2, GFRA1, FBLN7, WDR1,
PTPRS, JDP2, RILPL2, ABHD10, SKIDA1, COQ3, ZNF772, CEBPE, UMAD1, MICB, ATP6V0E2, SLC6A20, H1-5, RCAN3, MORN2, NIPSNAP3B, SLC60A2, GOPC, TIFAB, YPEL2, PTPRJ, RCAN2, TMEM128, B3GNT2, CETP,
SDC1, HSPA13, NRN1, FMOD, UROC1, NXPE3, TACC3, SLC30A4, TSTD1, MAD1L1, ZDHHC23, DUSP19, SPTLC2, UROD, AGGF1, TPMT, TCTN2, CYBB, CAB39, SERPINE2, SPIRE1, ST6GAL1, BANP, CPAMD8, HPSE2,
C6orf52, MSH5, CLEC1B, ICAM4, ASF1A, TAMM41, SLC44A5, OTUD7A, BACE2, PXMP2, TBC1D14, TBC1D3K, ADAMTS15, PKNOX2, GALNT3, ARPP21, OXNAD1, GABARAPL1, PEX12, AMIGO1, OPLAH, CEBPB, IFIT3, THG1L, LRRC2,
INPP5D, C10orf143, TMEM170B, SUMF1, GTF2H2C_2, MRAP2, SAMSN1, TRUB1, USP40, S100A6, DBT, HSD17B6, GOLPH3L, ZNF619, MYBPC2, CHST2, S100A10, CRY1, POU2F2, CD164, CREG1, TP53I11, MYO18A, PIKFYVE, SCML4,
MGLL, ZC3HAV1L, TLE2, MED28, HELQ, H2BC12, CEP104, CDC42BPA, PLTP, ZNF552, RWDD2A, DLX1, SLC8B1, CPB2, RASL10A, TMEM25, MT1H, FASLG, REV3L, ERBB4, ATF5, TMEM175, GNG11, TUBGCP2, OSBPL6,
BTG2, PDE3B, NMRK1, PDE9A, GIMAP4, WARS1, OXSM, YBX3, AIF1, TMEM41A, RHOU, ZNF75D, ANKS1A, TBX2, OPTN, TLR10, CCNG2, SH3BP2, ASB7, LHPP, PURG, TSPAN8, ERI2, NRG2, JHY,
UQCC2, PAQR8, TCEAL9, ZNF563, RAB39B, PVR, ATRNL1, CNTN2, ATOSA, OIT3, ADI1, SEMA4A, SYTL3, KRABD3, TMEM106B, MCUB, ASCC1, EFCAB11, ARHGAP24, RAB22A, PDGFRA, KRT80, CD300LF, GLRX3, TMEM168,
STAT4, SLC35D1, SNX4, ZNF792, ACRBP, ANKLE1, AGPS, GATM, ABLIM1, DOK3, MPO, CYP2U1, MPPED2, GLIPR2, CYBRD1, BCL6B, RHOBTB1, HIVEP2, TXNDC15, IL1RAP, ANKRD30B, MYO1D, TBCCD1, ATP13A2, STC2,
STXBP2, MFSD1, STING1, DTWD2, NFKBIZ, OAT, TOR1B, UBE2E3, CEP19, ZMYM6, KLRK1, CSRNP3, FKBPL, CYB5R4, CYTL1, CCNC, SLC27A3, ATG5, AWAT2, CDC40, ZNF823, PIK3R1, DAZ3, BCL11B, ZKSCAN2,
SLC18B1, DUSP12, RBM23, EPHA4, RCAN1, ARMCX3, CCNO, BET1, HLA-DOA, DNAJC16, UHMK1, PSAT1, PLSCR1, LGR5, TRIM9, F2RL3, BBS7, SIDT2, PRKAR2B, CSTF2, ST7L, IPCEF1, SORCS1, H2BC4, ICAM1,
MAP2K3, NKAIN4, CCDC112, LYST, NANOS2, GNPTAB, ARHGAP6, CCRL2, RWDD2B, TACR1, IFT56, FMN1, VSIG4, E2F2, SPINT2, ARHGAP18, FAM234B, RNFT2, PLD4, MIMS2, ZNF594, GPR146, ZKSCAN4, C2orf15, NIBAN3,
RUMY2, PRKAR2A, UBALD2, PDE4B, ENOSF1, HYKK, COL8A2, MYOF, RNFT1, TLCD4-RWDD3, TMPRSS6, KIAA0040, CD163L1, GPR174, DHX32, AGAP9, XPNPEP1, EGR4, PCED1B, SLC25A13, SH2D2A, RASA4B, TBL1X, TRIM36, TMBIM4,
BEND7, ATP9A, RNF34, HCFC1R1, IQCE, EML5, LPCAT3, PAX8, APOBEC3G, TMPRSS3, C2CD2L, ANTXR1, KANK2, BARX1, POMK, KIT, MYEF2, CDK2AP2, CTSG, RAG1, CBR1, PLS1, GPR18, GRAMD1C, EPB41L1,
KLRF2, MSR1, UBE3D, DSE, TRNP1, PDLIM5, RORA, SPRY1, KLHL6, ZNF597, CCDC195, TTR, PLCXD2, ZC3H12D, DNM1, PLEKHB1, SLC43A3, BFSP1, STAP1, HLA-DRB3, XBP1, HR, PIK3CG, HSH2D, STARD13,
PLCG2, DDIT4L, CROT, ROGDI, PPP4R2, CGN, VAV1, FAM219B, PCDHGA10, CD34, CIRBP, TMPPE, RYK, PROK1, DND1, RFK, AARS1, PGM2L1, IKZF2, SLC25A14, DAZ4, ADAMTS9, MB21D2, ARHGEF39, TNFRSF10B,
ZNF780A, BDH1, ARRDC3, TRIB3, PCDHGA5, FCRLA, RNGTT, CD200R1, SERINC2, IL16, PRKCZ, TCERG1L, TRAF3IP2, NFKBIB, MYBL2, SASH3, UBE2D4, GUCY1A1, PAOX, KCNMB4, TCEAL1, LIPN, IRF4, SLC38A9, HSPA1A,
MGAT4A, PPP1R3D, ERP29, MRS2, GPIHBP1, UFL1, PHLDB3, C5orf63, LILRB2, ULBP2, EDRF1, RGS19, MKS1, TNFRSF19, BFSP2, HYCC2, IL18RAP, SIKE1, YIPF1, ENTPD7, CYB5A, IL1B, SOCS2, PSMD5, CLN5,
ARL4D, LAMB4, NAPSA, TRIM38, DPF1, ZNF175, TMEM9B, CYTH4, RNF149, STK38L, FCHO1, PTPRK, CD1C, CD109, CAMKV, NAT8, RASA4, ZBTB47, CDC42BPB, FGF19, TNFSF4, TMEM185B, ODF2L, MECR, RPAP1,
SHCBP1, GJD3, C12orf60, LMO2, RGS9BP, ZC3HC1, PCOLCE2, NUDT16, RGS8, SVIP, RNF144B, KCNA5, ZKSCAN3, ETFBKMT, HLA-DMB, CCND2, TBC1D32, F8A3, NABP1, SMAD1, CGREF1, GBA1, PXMP4, ANXA5, EDA,
ADAMTSL2, TTC5, KCTD12, EMP2, CDK20, TRPC1, HCST, GFOD1, BCL2L2, UBE2C, TAGAP, ATP4B, IFIT1, CARMIL1, TIPE2, TMEM67, SPATA6, MRC1, DHX34, ZFYVE28, HLA-DRB4, TYW1B, WDFY4, PRH1, HRNR,
SLC35D4, MATCAP2, VPS13D, STAMBPL1, PAFAH2, PINK1, IFI6, B4GALNT3, IGFLR1, WDR83, SFR1, USP45, GADL1, MCAM, MMP12, POC1B-GALNT4, ALOX5, LRRC15, REXO5, SNTB1, SLC6A9, PDSS2, RND1, FSD1, LIPT2,
CHRNA1, ZNF442, CTSV, CCDC91, CCR5, NCOA7, GFRA3, SLC25A12, SLC25A30, TANC2, ZFYVE26, LHFPL6, LPAR5, CDKN2C, MRPL16, ENPEP, ZBED8L, CALHM6, SERPINI1, ADAMTS17, NAALADL2, LAMP2, EVI5, DAPP1, SH3BGRL2,
DYRK4, RTKN2, RNF141, MCU, VLDLR, ZSCAN5C, GCA, TRAPPC10, H3Y2, RASD1, KCNH8, STX3, HBP1, COBL, CYP2R1, GP5, RALB, LACTB2, TET2, HIVEP3, ERICH3, ATP6V1E1, TMEM182, TLR1, PIH1D2,
SEC24D, RAB4A, ERCC4, PNOC, CCT6B, COMMD9, TMIE, PDGFA, SBF2, TSPAN7, S1PR3, CTSA, GBP4, ARHGEF25, ZNF667, BTK, BBS12, MPEG1, QDPR, TGFA, RNASE6, PGBD5, SLC71A2, SFMBT2, NBPF11,
ULBP3, GLCE, SCGB1D1, CPOX, PIGU, RUBCNL, WDR7, CXXC1, INO80C, S1PR1, KIRREL2, CBR3, GTSF1L, PHYH, ASPHD2, RBBP9, CA10, USP53, TMEM243, FCGR2A, TPCN1, NIPAL1, CORO2B, PREX1, PPEF1,
DCAF16, TARS2, MCF2L2, SALL2, TSGA10, STX7, SKA1, ZFAND2A, TASP1, AVPI1, CNPY3, ENPP2, TMEM181, SNX21

Down-regulated or lower (1249):
AADACL2 ABCG2 ABHD12B ABI2 ABL2 ABR ABTB3 ACE2 ACSL1 ACSM1 ACSM3 ACVR2A ACVR2B ADAMTS1 ADAMTS10 ADAMTS12 ADAMTS18 ADD3 ADGRA3 ADGRD1 ADORA1 ADRA2C AFAP1 AFDN AFF1
AFF2 AGAP3 AGBL4 AGO2 AGPAT3 AHNAK AHRR AIF1L AK3 AKAP12 AKR1C3 AKT3 ALCAM ALDH1A1 ALDH1B1 ALKAL2 AMER1 AMOT AMOTL2 ANGPTL2 ANGPTL7 ANKH ANKRD50 ANKRD7 ANKS1B
ANKS6 ANO1 ANO2 ANTXR2 ANXA1 ANXA2 AOAH APBB1 APBB1IP APLP1 APLP2 APOBEC3B AREG ARFGEF1 ARHGAP15 ARHGAP21 ARHGAP29 ARHGAP39 ARHGEF10L ARHGEF11 ARHGEF12 ARHGEF40 ARID3C ARK2C ARL10
ARL11 ARL4C ARL9 ARNT2 ARRDC4 ASAP2 ASPH ASPNAT ATG10 ATP10A ATP10D ATP11C ATP1B1 ATP2B4 ATP8A1 ATP8A2 ATP8B3 ATP8B4 ATXN1 AUTS2 B3GNT5 BAG3 BAMBI BAZ2B BCAR1
BCL11B BCL2L11 BCOR BEND5 BIN1 BIVM BLNK BMAL2 BMP2 BMP3 BMP8B BNC1 BNC2 BNIP3 BNIP3L BTBD3 BTG3 BTN3A2 BTNL9 C10orf71 C19orf18 C1orf198 C1orf87 C1QL1 C1QL4
C4orf50 C4orf54 C8orf82 C8orf88 C8orf89 CA13 CA3 CA5B CACNA1H CACNB4 CACNG4 CACNG6 CADPS CALD1 CAMK2D CAMSAP1 CAMSAP2 CAPN14 CAPN9 CASZ1 CAVIN4 CBX1 CCDC102A CCDC149 CCDC69
CCDC81 CCDC92 CCN2 CCNE1 CCR7 CD101 CD1E CD200 CD22 CD248 CD276 CD58 CD59 CD83 CD96 CD99 CDC42EP3 CDH2 CDKN2A CDYL2 CECR2 CELF2 CEP112 CEP15 CERK
CFAP20DC CFAP299 CFAP58 CFH CHD3 CHFR CHI3L2 CHPF CHRFAM7A CHRNA9 CHST3 CITED4 CKAP4 CLCN2 CLCN4 CMBL CMTM1 CMTM2 CMTM3 CNFN CNKSR2 CNKSR3 CNN2 CNN3 CNTLN
CNTN5 CNTNAP2 COCH COL24A1 COL27A1 COL4A1 COL4A2 COL6A1 COMMD3-BMI1 CORO1C CORO2A COTL1 COX20 CPA6 CPNE3 CPNE8 CRABP2 CRACD CRAT CREB5 CRMP1 CRTC3 CRYBG3 CRYL1 CSF1R
CSRP3 CSTB CTNNA1 CTNNA2 CTNNAL1 CTNND1 CTPS2 CTSC CTSF CTSH CTTN CUX2 CUZD1 CXCL16 CYFIP1 CYP4V2 CYP8B1 DACH1 DACT1 DCAF8L1 DCHS2 DCLK2 DDAH1 DECR1 DEF8
DEGS1 DENND2A DENND4C DENND5B DES DGAT2L6 DGKG DHCR24 DHODH DHRS3 DHRS7 DIAPH1 DIO2 DIRAS1 DKK1 DLGAP4 DMD DNAAF3 DNAJC15 DNM3 DNMT3A DNTT DOCK1 DOCK10 DOCK7
DOK2 DPCD DPYD DPYSL2 DRAXIN DRC4 DSEL DSG2 DSTN DTL DUSP4 DUSP9 DYNC2H1 DYRK2 DYRK3 DYSF E2F5 EBF2 EBF3 EBF4 ECE1 ECHDC1 ECM1 ECPAS EEF1A2
EFEMP1 EFNA2 EFNB2 EGR1 EGR2 EHD3 EID1 EIF2AK4 EIF3E EIF3H ELFN1 ELOVL2 EML1 EMP3 ENAH ENAM ENO2 EPAS1 EPB41L4B EPB41L5 EPHA3 EPHB6 ERICH6 ERMP1 ERV3-1
ERVH48-1 ESYT2 ETS2 ETV4 ETV5 EXT1 EYA4 F2R FAM110B FAM13A FAM162A FAM167A FAM168A FAM169A FAM171B FAM20C FAM24B FAM78A FAM78B FAM81A FAM86B1 FAM86B2 FAM89A FARP1 FAT1
FBLN1 FBLN5 FBN1 FBN2 FBXO21 FBXO25 FBXO32 FBXW7 FCMR FDFT1 FERMT1 FES FFAR1 FGD1 FGD5 FGF6 FGF9 FGFR2 FLRT3 FLT1 FLT3 FMNL2 FOCAD FOSL2 FOXA2
FOXF2 FOXI3 FOXL2 FOXL2NB FOXO3B FOXP1 FREM1 FRMD4A FRMPD1 FRY FSBP FSCN1 FYCO1 FZD1 GABRG1 GAD1 GALC GALNT8 GARIN6 GARNL3 GASK1B GBA3 GBX1 GBX2 GCLC
GCSAM GDAP1 GFI1 GGH GINS2 GJA1 GJA5 GJD3 GLCCI1 GLDC GLDN GLIS3 GLP1R GLT1D1 GLUL GNAQ GNAZ GNG10 GNPDA1 GOLGA6L9 GOLM1 GPD2 GPR137B GPR150 GPR158
GPR52 GPR55 GPR65 GPRIN3 GPX7 GREB1 GREM1 GRIA1 GRID2IP GRIK3 GRIK5 GRK3 GRM4 GRPEL2 GSDME GSPT2 GSTK1 GUCY1B1 GXYLT1 GXYLT2 GZMA H2BC4 H2BC9 H2BW2 H3C7
H4C15 HEBP2 HECW1 HECW2 HES2 HES7 HIBADH HLTF HMCES HMHB1 HMX2 HNRNPLL HOMER3 HOOK3 HOXA3 HOXA5 HRC HSD11B1 HSD17B12 HSPG2 HTR7 HTRA3 HUNK IAH1 IFFO2
IFITM1 IFITM3 IFNGR2 IFNLR1 IFNW1 IGFBP2 IGFBP4 IGFBP7 IGLL5 IGSF10 IGSF3 IGSF9 IKZF3 IL12RB2 IL15RA IL17RD IL24 IMMP2L IMPA2 IMPACT INHA INPP4B INPP5F INSR INSYN2A
INTS6L IPO9 IQGAP2 IRAG2 IRAK3 IRF8 IRX2 ISYNA1 ITGA8 IVNS1ABP JAG1 JAKMIP1 JAM2 JAZF1 JCAD JCHAIN JPH1 KALRN KANK1 KBTBD11 KBTBD13 KBTBD7 KCNA2 KCNA3 KCNA6
KCNG1 KCNH2 KCNJ16 KCNJ2 KCNK10 KCNK12 KCNK9 KCNMA1 KCNMB1 KCNQ4 KCNT2 KCTD3 KDELR3 KDM1A KDM5B KDM5D KHDRBS3 KIAA1217 KIAA1549 KIAA1958 KIF12 KIF5C KIRREL1 KIRREL3 KLF10
KLF11 KLF12 KLF4 KLF5 KLHDC1 KLHL14 KLHL23 KLHL3 KLHL42 KLHL9 KLKB1 KNG1 L3MBTL4 LACC1 LAMB3 LAMP5 LAPTM4B LARGE1 LARP6 LARS1 LDB2 LDHA LEPROT LGALS1 LGALS12
LGI2 LHFPL1 LHFPL2 LHX4 LIFR LMCD1 LNP1 LONRF1 LONRF3 LOXL4 LPCAT1 LRFN2 LRP12 LRP5 LRRC3 LRRC38 LRRC3B LRRC4 LRRC4B LRTM2 LTBP1 LTBP3 LY75-CD302 LYPD6B LZTFL1
LZTS1 MAFF MAGEF1 MAGEH1 MAML3 MAP1B MAP2K6 MAP3K1 MAP3K5 MAP9 MAPT MARCKS MBNL2 MBOAT1 MBTD1 MBTPS1 MCC MDFIC MDGA1 MDGA2 MDM2 MDM4 MED12L MED13L MEF2C
MEGF11 METRNL MEX3A MGST3 MINDY4 MINPP1 MLC1 MLIP MLLT11 MN1 MOK MPG MPZ MRAS MRC2 MRPL33 MS4A14 MSANTD3-TMEFF1 MSH2 MSH6 MT1E MTAP MTCL1 MTERF1 MTNR1B
MTOR MTR MTSS2 MTURN MTUS1 MTX3 MUSK MX2 MYADM MYBPH MYCBP2 MYH16 MYLK3 MYO1B MYO1G MYOM2 MYRIP MYT1L NAIP NANOS1 NANOS3 NANP NAV3 NBR1 NCALD
NCK2 NCKAP5 NCOA2 NCS1 NDRG4 NDUFS5 NECAB1 NECTIN1 NECTIN3 NELL1 NETO2 NFAM1 NFASC NFATC1 NFATC2 NFIB NFIL3 NFIX NGLY1 NHERF2 NIBAN2 NID2 NIN NINL NIPAL2
NKAIN2 NKAIN3 NKAPL NKD2 NLGN4Y NLRC3 NLRP1 NME8 NOG NOL4 NOL4L NOL6 NPIPA8 NPM2 NRG3 NRIP1 NRP2 NT5DC3 NT5E NTN1 NUDT12 NUMBL OBSCN OBSL1 OR11A1
OSBPL5 OTOR OTUD7B OXCT2 P2RX5 P2RY12 P4HA1 PALM PAN3 PAPOLB PARD3 PARVB PAWR PBX1 PCBD1 PCBP3 PCCA PCDH18 PCDH9 PCDHGA12 PCDHGA6 PCDHGB2 PCGF2 PCSK6 PDE1C
PDHX PDPK1 PDPN PEAK1 PELI2 PFKFB3 PFKFB4 PFKP PGCKA1 PHACTR2 PHACTR3 PHEX PHF2 PICK1 PIK3R5 PIP4P2 PIP5K1B PITPNC1 PIWIL4 PKDCC PKIA PLCB4 PLCG1 PLCL1 PLEK
PLEKHA5 PLEKHF1 PLEKHF2 PLEKHG3 PLIN2 PLS3 PLXNA2 PLXNA4 PLXNB2 PLXNC1 PM20D1 PMEPA1 PNMA3 PODXL PODXL2 POGK POGLUT2 PON2 POU2AF3 PPARGC1B PPFIBP2 PPP1R14C PRDM8 PRDX2 PRKCA
PRKCB PRKCD PRKCH PRKCQ PRKD3 PRKRA PRPS2 PRR32 PRR5L PRTFDC1 PRTG PSD3 PSEN2 PTGFRN PTH1R PTHLH PTK2 PTMS PTPN3 PTPRC PTPRD PTPRG PTPRN2 PXYLP1 PYGL
PYGO1 PYROXD1 QKI RAB11FIP4 RAB15 RAB38 RAB40A RAB40B RAB9B RABGAP1L RAD54B RANBP3L RAP1GAP2 RAPGEF5 RARB RASEF RASGRP1 RASL12 RASSF10 RBFOX2 RBMS1 RBMS3 RBPMS2 RCOR2 RCOR3
RDM1 RERGL RFLNB RFX3 RGPD8 RGS10 RGS2 RHOBTB3 RIN3 RIPOR2 RMDN2 RNASET2 RND3 RNF125 RNF144A RNF182 RNF19A RNF2 RO60 ROBO1 ROBO3 ROPN1B RORA RORB RPH3AL
RPL7 RPSA2 RTL3 RTL6 RTN4RL1 RXRA SALL1 SAMD4A SATB1 SCARA3 SCCPDH SCD SCD5 SCG2 SDHAF4 SDK1 SDK2 SEL1L3 SELL SEMA3A SEMA5A SEMA6B SEMA6D SEPTIN11 SEPTIN3
SEPTIN5 SERPINB6 SERPINB8 SETBP1 SGK1 SH3BP4 SH3PXD2A SH3PXD2B SH3RF3 SHROOM3 SIGMAR1 SIRAL2 SIRPA SKI SLAIN1 SLAMF1 SLC12A7 SLC14A1 SLC16A2 SLC16A7 SLC16A8 SLC19A2 SLC22A23 SLC22A5 SLC25A53
SLC27A2 SLC2A13 SLC30A1 SLC35E3 SLC35G1 SLC36A4 SLC37A3 SLC39A10 SLC39A4 SLC44A3 SLC6A19 SLC7A10 SLC7A2 SLC7A3 SLC8A3 SLCO5A1 SLFN5 SLIT2 SLITRK6 SMAD3 SMAD9 SMARCD3 SMCO4 SMOX SMURF1
SMYD2 SNAI1 SNCB SNX22 SNX5 SOCS4 SOCS6 SORBS1 SORBS2 SORCS2 SOX1 SOX11 SOX4 SOX8 SPACA6 SPAG6 SPATA20 SPATA45 SPEG SPMAP2 SPNS1 SPRY4 SPTBN2 SPX SQLE
SRC SRSF5 ST8SIA4 ST8SIA5 STAT5A STAT5B STAU2 STEAP1B STEAP3 STMN3 STOM STON1 STON1-GTF2A1L STRADB STX1A SUCLG2 SUCNR1 SULF1 SUOX SVIL SYCP2L SYNJ2 SYNPO SYNPO2 SYPL1
SYT1 SYT7 TACC2 TAF1B TAF5L TAFA1 TAMALIN TANC1 TATDN1 TBC1D3E TBC1D8B TBCK TBX1 TBX21 TCF20 TCP11L2 TEC TENM1 TENM4 TESC TESMIN TEX19 TEX30 TFDP1 TGFB3
TGFBR1 TGM5 THBS4 THPO TIGD2 TIMP1 TJP2 TLCD3A TLCD5 TLDC2 TLN2 TMEM131L TMEM178B TMEM185A TMEM198 TMEM44 TMPRSS4 TMSB15B TNFAIP8 TNFRSF10A TNFRSF11A TNIK TNIP1 TNNI1 TNNT1
TNS3 TOP2B TOX TPH2 TRAF1 TRAF3IP3 TRAF5 TRAM2 TRHDE TRIB2 TRIM13 TRIM71 TRIO TRIT1 TRMT11 TRMT9B TRPC4 TRPC5OS TRPM8 TSNARE1 TTC24 TTC7B TTC9 TTLL3 TTPA
TUB TUBB6 TUBG2 TUNAR TUSC1 TXK TXN2 TYW2 UBASH3B UBR5 UBTD2 UCHL1 UCHL5 UGT8 UNC5B UNC5D USP2 USP3 USP34 UST VANGL1 VANGL2 VAT1L VAV2 VCL
VIPR2 VPS26B VSTM4 VWA1 VWC2 WAPL WASL WDR11 WDR26 WIPI1 WNK2 WNT10B WNT16 WNT3 WNT5B WT1 WWTR1 XIRP1 XK YES1 YIPF6 YPEL4 YTHDF3 ZBED2 ZBTB10
ZBTB20 ZC2HC1B ZC3H12C ZDHHC1 ZDHHC14 ZDHHC2 ZDHHC22 ZEB1 ZFP28 ZFP3 ZFP30 ZFP82 ZFP90 ZIC2 ZIK1 ZKSCAN7 ZMYND15 ZNF10 ZNF114 ZNF117 ZNF134 ZNF135 ZNF14 ZNF140 ZNF154
ZNF155 ZNF195 ZNF197 ZNF222 ZNF223 ZNF232 ZNF250 ZNF251 ZNF253 ZNF256 ZNF257 ZNF260 ZNF287 ZNF30 ZNF311 ZNF318 ZNF320 ZNF329 ZNF331 ZNF347 ZNF35 ZNF354A ZNF354B ZNF382 ZNF385D
ZNF415 ZNF418 ZNF43 ZNF461 ZNF462 ZNF469 ZNF470 ZNF470-DT ZNF483 ZNF486 ZNF492 ZNF496 ZNF501 ZNF503 ZNF506 ZNF525 ZNF528 ZNF530 ZNF532 ZNF544 ZNF550 ZNF551 ZNF567 ZNF568 ZNF569
ZNF570 ZNF577 ZNF583 ZNF585A ZNF595 ZNF596 ZNF600 ZNF605 ZNF606 ZNF607 ZNF610 ZNF611 ZNF620 ZNF626 ZNF649 ZNF660 ZNF665 ZNF669 ZNF677 ZNF681 ZNF682 ZNF69 ZNF695 ZNF7 ZNF704
ZNF711 ZNF718 ZNF726 ZNF730 ZNF737 ZNF738 ZNF761 ZNF790 ZNF808 ZNF816 ZNF829 ZNF84 ZNF841 ZNF844 ZNF845 ZNF850 ZNF880 ZNF891 ZNF90 ZNRF3 ZSCAN1 ZSCAN18 ZSCAN9 ZYX
